GSE233647 2 V 0 DOCETAXEL HUMAN
Homo sapiens, Enrichr library RummaGEO DrugPerturbations 2025

Study: GSE233647
Set type: genes differentially expressed after treatment with a drug or compound
Resource: https://rummageo.com/

Up-regulated or higher (779):
LRIF1, IL33R, TRIB1, MEX3C, PPP1R15B, ANKRD37, RELB, RYBP, MED20, IVL, RRN3, HMGA2, TNNC1, AADAC, SLC38A1, TZMP1, DAPP1, MUC20, REDIC1, NFKBIE, SLC7A7, EGR1, FAM43A, PCSK5, SMNDC1,
OAZ3, TTLL13, TRIM72, FEV, PCF11, KRT17, JUN, SLC17A9, H2BC15, STX1A, TRIM39, BIRC3, NANOS3, IL17RE, BTN2A1, ZRANB1, PTGER3, CAMLG, THAP9, POLR3C, CYLD, CCNL1, SLC17A8, TRMT44, ZSCAN4,
KDM6B, PRPF38B, RCBTB2, SHE, ADCY10, KLF4, MTHFD2L, TRIM29, GPBP1, ALKBH1, ABCA4, SPRY4, GALNT9, KCNK18, FLCN, WAC, NFKBIB, ZNF469, ZNF829, PCNX2, CPEB4, LATS1, NXF1, EGR2, ST6GALNAC1,
ZNF410, NUP210L, BATF2, ELOF1, TMIGD2, ZNF850, GP6, ZNF805, BUD31, RNF6, TTF1, PMAIP1, GMNN, TRA2B, FAM25G, DDR2, CD274, STC1, IGFL2, H2AC19, SLC26A7, CCDC89, KLF15, ZNF654, MORC3,
PTBP2, PPP1R15A, ISG20, DNAI2, RAB5A, COA8, GJB4, SERTAD1, ASB15, GPR152, MSL3B, TARS1, MAP1LC3B, CCNA1, N4BP2L1, CREBRF, ZNF705D, ANKRD13C, IL36R, CNOT6, YAF2, GLIPR1, ZNF121, C3, LAPTM5,
TRMT61A, DSCAM, ZNF567, ITPKC, PRPF39, NEDD9, TPSB2, ZNF451, ULK4, VGF, GTF2B, TIAL1, KCNA2, DLX2, MMP1, TG, TSLP, CSF1R, TIMP1, PCARE, TMEM167B, ASB2, WDR47, COLEC11, SLC25A23,
UQCC5, FOXO3, SRSF7, GCM2, USPL1, TTC19, TMEM156, PNO1, ZBTB49, CCNJ, CD55, ZNF268, HAS2, USP38, MYBPC3, NFKBIZ, SERINC1, ZDHHC11, CFAP43, IL6R, PITHD1, LACC1, PEA15, EFNB2, EFL1,
FLAD1, NMRK2, LIN28B, RIOK3, CD164L2, NLE1, BCL11B, SLFN5, STX3, TXNIP, ATF3, RELT, TOP1, IFNL1, SELPLG, USP53, ATOSB, SPEM1, YOD1, AKIRIN2, ARID4B, POLR1D, FBRS, SLC1A3, KLHL21,
ZNF274, ATP6V1D, SH2D5, MEP1A, RCHY1, KCNJ12, RHOD, DUXB, NABP1, GPANK1, ADPRM, GAST, H2BC4, ADPRHL1, SYF2, ZNF614, PELI2, CLEC20A, SPDYA, CD79B, ARHGAP9, TYW1B, ERRFI1, PIWIL2, CRTC2,
CPNE9, ASB10, GUCA1B, FBF1, GPAT2, TENT5C, INHBA, LILRA5, DNAJC1, S100A14, N4BP3, CD300LB, ALS2, ZNF296, PNLDC1, NOL8, C6orf141, HEY1, IL24, MIMS1, RBM15, ALKBH2, AOC3, SP100, DLL4,
RLF, PLEKHG5, UFM1, ARC, TP53BP2, ANKRD42, ZNF26, ADAMTS6, GRB10, ZPR1, ARL14EP, CCDC9, PLEKHM1, SPHK1, TMEM239, LOC102724023, CARS1, HSPB2, ZNF140, ADARB2, FBXO32, KBTBD8, HDAC9, KLF10, TAGLN3,
ARRDC4, ATG12, LPXN, RNASE7, IZUMO1R, NMD3, TRMT5, GCNT7, UNC13A, PPP1R18, CIRSR, TRMT10B, SHD, FAM241A, EIF3D, GNG2, ABHD5, NOCT, IRGC, FNDC7, RAB39B, ZNF256, PLAAT2, SNX32, C8orf89,
BECN1, CCNT2, ZNF721, CDPF1, TERF2IP, RBM48, SPSB1, KDM3A, CDK11A, CDC42EP3, FAM24B, ROBO4, CEP104, ZNF845, CMTR2, MAP4K5, LHX5, TOGARAM1, YTHDF2, KNG1, GOLGA6C, PHLDA2, MAFG, FNIP1, SIRT7,
ALK, GOLGA6A, AKIRIN1, SOWAHC, FOSB, MUC13, TOMM34, KRT77, ZC3H12A, DUSP5, TNFRSF9, CSRNP2, RNF7, TDRD9, PLB1, PLIN2, DCP1A, SPRY2, SGK1, NTSR1, H4C15, ZNG1E, IL18RAP, NRBF2, SCRT1,
CDK8, ZNF560, RXFP4, OPHN1, ETS1, CFP, RASSF1, HIC1, NIFK, MLH1, PELI1, GPR4, H2BC21, ZNF674, PPP3R2, LAMTOR3, NPIPB12, UTP14A, LTO1, LRRN4, MBIP, YY1AP1, ZMYM5, ZBTB6, KCNH5,
ZNF697, C1orf116, DNALI1, FYRD1, PCGF1, KRTAP2-3, BEX2, DNAAF1, DNAJB2, NEUROD4, ENO3, TUBB3, RRAD, CDK17, PPP4R3A, LTA, IRAK2, HTR3E, RNASEH2A, LDLRAD4, SLU7, BRIX1, ZBTB21, RNF225, JMJD1C,
ZNF789, H2AC25, SELE, SPTY2D1, TYW5, DDX10, PPIE, DNMT3L, SLN, WDR45, TNFRSF25, CCND2, SKIL, ESF1, DCLRE1C, RPF2, BEX4, PPY, AKAP17A, EGR3, WHAMM, GDF15, MXD1, GCM1, NBPF10,
DMTF1, RMP24, SERPINE1, ZNF559-ZNF177, SYTL3, SGCZ, MMP3, LSMEM1, UTP25, UCP1, ABCC9, MBD1, EPC2, LUC7L3, ZBTB34, SEMA3A, SIRT1, FOXS1, MTO1, ALDH8A1, MOV10L1, ADGRF3, SF3B6, SBDS, TAB2,
CATSPERD, HELQ, CAMK1G, SEC24A, DEFB103A, DPYS, KIN, FBXO28, NTNG2, PIM3, FOS, S100A2, PLAC8L1, IQCB1, RRH, ZKSCAN1, PADI3, ITGA10, CDC37L1, ZNF583, ADAMTS16, USP36, RASGRF1, DNAH3, TAF4B,
XIRP2, NUDT4, KRT3, IER2, H3-7, DPEP2NB, MAFF, ENC1, RESF1, UHRF2, ZKSCAN5, TMCC3, TKTL2, PLA2G5, CILP, DPEP2, SLC12A3, SLAMF7, NDUFAF1, CHAC1, ZFAND3, MYSM1, RSPH4A, H3C13, PDLIM4,
PPP2R3C, KLF6, PKD1L3, ANXA1, UBALD2, RUNDC3B, PLA2G4C, AVIL, SERPINE3, NOP58, SH3RF1, HEPH, LEKR1, ZNF768, RNF183, HERPUD1, RSPH6A, CDKL3, ZNF622, TMEM233, THAP1, FER1L6, PODNL1, H1-4, FCGR1A,
S100A9, IL1RN, RPL9, FOLR3, FBXW10, WTAP, CBLIF, ZFAND2A, ZNF550, YRDC, YPEL5, MOAP1, B3GNT5, PRSS3, OOSP4A, RBM18, VTCN1, EIF5, TAF1D, MRPS30, PADI4, CNST, MYT1, PYROXD1, DPM1,
KLF7, FRG2B, TAGAP, CCNB1IP1, SYNDIG1L, FAM133B, TUBB2A, DNAJC25, SLC12A4, BLTP3B, SUPV3L1, HBEGF, CDKN2AIP, ESM1, EIF4A2, ETV3, SLC25A21, H2AC4, BCL10, BTG1, PYGM, ZNF696, ZC2HC1C, LY6G6C, CTSW,
ITGA2, RALA, CD68, GOLGA8B, CSGALNACT2, TNFAIP3, LGR5, THUMPD2, LETM2, CNTN4, TRIB3, FBXO48, DCLK1, CEP95, ZNF432, NEDD4L, TMEM236, ZFP36L1, ZNF57, CDC42EP1, FGFR1OP2, LHX3, PPTC7, PSG11, RIOK1,
FAM177B, RFPL4A, ZNF761, GPC5, GCNA, KDM7A, ERN1, TSSC4, ZNF222, NR1H4, SRRM5, TAF1A, PRKAB2, SEMA4A, IKZF5, CCDC174, MKX, RP9, CMYA5, CLEC3B, CEACAM20, KRABD4, GNL2, SMIM41, DHX34,
AKAP9, MAFB, NME1-NME2, IRF5, GADD45A, GARS1, CREB5, MEIG1, LPAR6, DRGX, MED26, DPEP3, UTP3, ZNF615, RBM39, FOXC2, PKD2L1, WDR74, USP12, EAF1, TEX14, ZCCHC8, ZUP1, AMMECR1L, ZNF699,
B3GNT4, DNTTIP1, RAP2B, ZNG1B, CASS4, ELL2, SNAPC1, ZNF707, SETDB2, BLZF1, SLC3A2, AIMP1, ABITRAM, JPH3, RBP4, CXCL3, MOSPD1, C20orf173, RARA, KRTAP4-9, ODR4, NAT9, TIPARP, SARS1, ADRA2A,
BNIP5, SLC2A9, JMJD6, TRPC5OS, AIRIM, ACHE, MARK3, PMS2, CRTAM, ITPRID2, CYP1A1, CD59, CXCL1, MAP3K19, SNAI1, SLC7A4, KCTD11, DUSP6, NFKBIL1, C6orf89, VPS37B, VCPKMT, CCDC148, ZNF669, SMIM29,
CLDN6, C19orf38, MTUS2, SNAI2, CEBPG, POTEE, NRIP3, H2BC18, CBLL1, LVRN, KRT16, ZNF263, TSPYL2, ZNF267, GLYAT, FYB1, ALPK2, MYO16, CCDC62, ZNF404, DNAI1, DCAF4L1, AOX1, MAST4, CXCL8,
IRGM, IL5, ZC3H15, TJAP1, KLRC2, EGR4, HJV, PPP2R2A, MRC1, GPBAR1, UPP1, UBE2U, TOX4, SPEM2, SNAPC4, NPPC, CLDN19, NATD1, TRA2A, CRTAC1, GIMAP1, DDIT3, AEN, ADAM32, ACYP2,
PAPPA2, CSRNP1, ALOXE3, RSRC2, FAM107B, LYSET, ZCWPW1, ZNF706, CYTH4, SLC10A3, IFNA2, RGS16, PDRG1, CLEC1A, SERPINB2, OC90, HTR1F, SESN2, OFD1, TAF13, INTS15, FRMD6, PM20D1, CPHXL, HSPH1,
ARHGEF2, OGT, STK40, ZBTB43

Down-regulated or lower (1825):
TMEM120B, DHCR24, SLC44A1, PSMB9, ZHX3, RAB11A, DNAJC18, JAM3, SASS6, MST1R, CRAT, DIAPH2, MACROH2A2, LMO7, CACHD1, PROC, CADPS2, ITGA6, NCOR2, ID1, RNASET2, AKAP5, APLP1, CKAP4, BPNT2,
LMBR1, ADAM17, CLSTN3, SLC39A8, SFMBT2, TMEM63A, P4HA2, ACO1, ELOVL5, MOGS, INTS8, DIXDC1, PBX2, VSIR, KIF13A, LRRC1, LSM12, COL4A4, TRIP10, SIK2, FAM171A1, ASPSCR1, CYB5R5, ITSN1, MLLT11,
FBXO21, EMP2, PAGR1, ADGRL1, USH1C, WWC1, PDCL, CHST6, FOCAD, TRMT61B, NUMA1, TP53I11, ARID1B, CYP24A1, CYBA, SMOC1, SGPL1, NHSL3, CLTCL1, PTPRF, TSEN15, ZDHHC13, CRIM1, GRIK4, B9D1,
NRCAM, VPS41, THOC3, SLC6A4, YTHDC2, CCDC71, CASTOR1, SF3B3, EIF4G3, MSH2, KCNS3, HOOK2, KDM5D, CAMKK2, EEF2K, KIAA0319, EXO1, MAN2B1, RAP2A, MINK1, FIG4, LAMA1, MSI2, NEMP2, ZHX2,
TMEM41B, RNF207, TMEM250, PPP1CB, BEND4, STXBP1, ZNF362, IL13RA1, CPNE3, NUP205, F2R, IDH1, IGSF3, SCD, RADIL, ZNF704, AGFG1, NOTCH2, FN1, ADD2, NCAPD2, ERBB2, UBE2C, ADAMTS12, LHFPL6,
SGK3, SHISA5, NDRG3, TUT4, MPHOSPH9, TTYH2, GPX8, POLE2, AFDN, ASF1B, EVL, JAG2, TPGS2, MTHFD1, PCDHA3, DTWD2, GNPTAB, CELSR1, TMEM87B, CDC42BPA, LRRC45, MAPT, METTL17, CHD4, NSD1,
NIPSNAP3A, ETAA1, CDK5, CLMN, PFKM, RAD51, ABCB8, NLRC5, FLT4, PRKDC, IFT27, MCC, RARG, ZNF792, FLNA, ENTPD1, FZD6, ZBTB20, ARHGEF10, MACF1, TECPR1, KHDRBS1, KLHL3, SEMA6B, CHDH,
PDLIM5, CMTM7, GPHN, DSC3, KBTBD7, GCNT2, HERC2, APP, ESCO2, TMX4, ABCC5, RBBP4, LIMK1, IGFBP6, CSNK1G2, QSOX2, ARFRP1, EIF4EBP2, HLTF, KIF3A, VCL, RAB10, RAB31, HDGFL2, TRIM65,
TNNI3, FASN, VPS13C, PEG10, MPP7, GPR176, NR3C1, PCSK6, KLHL36, TMEM218, TMEM259, RNF220, LNPK, PLCG1, PRRG1, PHKA2, SNTB2, RNF43, OAS3, NEO1, GHR, SMARCC2, WASF1, GGA2, ACACB,
MSH6, E2F2, HMGCS1, ANKS1A, SCAMP1, CAND1, SPPL2A, ADCY8, CKS1B, SPSB2, FARP1, ABCA2, RAVER2, STXBP4, ATP11C, SHROOM3, STARD9, CDS2, CLASP1, MYZAP, XPR1, TBCD, AKAP1, CTDSPL, POLA1,
OSBPL9, NCAPH, VPS9D1, ATG9A, LAMB1, ERBB3, ALDH3B1, PRKCQ, GNE, SEMA4F, FARP2, PDP2, MVK, TAB1, ARFGEF1, MICB, UTRN, PCMTD2, JCAD, DCAF11, ABCC1, SAMD12, CALHM2, MTCL2, PPT2,
CD2AP, ORAI2, HLA-DMB, PPP3CA, LDLR, UBE4B, SMOX, PATZ1, NEK9, MLLT6, ARHGAP28, NDST1, MAP3K6, ZFAND6, DCUN1D4, RNFT2, SCARB2, MYPN, SEPTIN11, CHST12, FAT4, FLOT2, SLC2A13, USP44, PSD3,
BACE1, STXBP5, HEATR5A, PTPRM, DCBLD2, NAT14, TNFRSF1A, KSR1, DPP3, MCM5, PHF20, PDHB, PITRM1, AMOTL1, C1D, DAPK1, KIAA1549, CLCN7, NBEAL2, CLTC, PIP4K2B, GRK3, IGSF9, ARHGAP35, RNF213,
KPNA3, NCOA7, NEURL1B, MANEA, TBC1D2B, MAPK9, CDC45, TCF19, TMTC4, PTEN, PSMD5, ATXN7L3B, SKA2, MYADM, GM2A, PRG2, TLCD4, CDC25B, FANCC, LMNB2, NLGN2, SCD5, GSTM4, RDX, GUSB,
USP11, BRD3, TMEM132A, RASGEF1A, ANTXR1, FOXK2, PDK2, ALG10B, CYB5A, SLC7A2, FAM234B, ANKRD2, ICMT, RCAN3, USB1, BLM, CTDSP2, PFN2, CAPN1, REEP1, ADAM23, INTS1, DCAF10, TTC5, DNA2,
DIRAS1, BARD1, CAPZA1, PHC1, ARHGEF12, FANCI, GTPBP3, MAN1A2, SLC2A6, XRCC5, TUBGCP2, CYB561, LMAN2L, SCARA3, BTN3A2, NPAT, ARPC5, GUCY1B1, SACK1D, SQLE, LGR4, GPD2, LIX1L, HERC4, FAAP100,
ITGB2, PLEKHG6, AFAP1, SV2A, GALNT2, ANLN, FAM114A1, ARFGEF2, E2F1, NTN1, LDLRAP1, MADD, MPST, GLG1, TMTC3, SYTL4, HEATR6, ZNF358, BLVRA, TM9SF1, TSPYL1, PKN2, TMEM59, PLAC8, PEDS1,
PDE9A, AGL, DISP2, PCED1A, CASP9, SNX13, SFXN5, SDC3, PLEKHG4, ADAM10, ZNF488, MBD5, BLTP2, FAM184A, MBTPS2, CYTH3, YIPF6, B3GALT6, PLEKHA1, NLN, DHTKD1, NPEPPS, ADAR, AFG2A, AP4E1,
LAMC1, ADAMTS15, GNB5, MLEC, SLC12A7, WNK2, MRC2, COL4A5, SAMD1, KIAA0930, TMOD2, UNC119B, ATP9A, SLFN11, PGM1, PIGS, HRNR, CDKN2C, SLC71A1, TOR2A, GPR180, ACSL3, KLF13, NACC2, ELFN2,
RALGAPA2, HECW2, TTF2, B4GALT1, THEM6, LMO3, DNMT1, KSR2, MGAT4A, COQ8B, BPTF, DPYSL3, CCNF, STOX2, SULT1A1, KIF5C, PAFAH1B1, MUSK, LAMA5, MATN2, TEKTIP1, GCNT1, OSBPL3, UBE2H, ADAM11,
RAB6B, LYRM9, HERC6, RAB11FIP1, ANXA11, LHPP, PLA2R1, ARL6IP5, SLC44A2, PDGFD, TMPO, SYNM, HSPA4L, RFX2, KIFBP, ARNT2, IL22RA1, KEAP1, RMND5B, GMPR, EML3, SSR1, PNMA2, REEP5, PTPRE,
TSPAN9, SLC11A2, H1-0, ALAD, CNPY4, GPR153, ATRN, NOVA1, MPP2, ANXA6, TRAM1L1, CHD3, MBTPS1, AGPAT4, DNAJC13, LPP, FNDC3B, PCDHB5, YEATS2, ATP7B, LHX2, GINS1, NIPA1, OSGEPL1, FECH,
TMEM94, PCYOX1, TUBB4A, PCDHGC3, KIF11, FCGR2B, NEMP1, NDC1, ZNF248, SLC25A1, ESYT2, ATP6V0E2, AP2A1, HSPA5, UNC13B, CCDC126, PRPF8, IFNLR1, ERO1A, GCN1, ATL3, TSPAN15, SLC25A10, B4GALNT1, SLC29A2,
PODXL, RAB27A, PRKX, SLC10A4, ZMYND8, SCGB1D1, KATNB1, PRXL2A, RIMS3, SAMHD1, KDM5A, POLA2, FZD9, RNF187, LBR, DAAM2, EXOC4, CMBL, LLGL1, EEIG2, ARSA, ACLY, ANKMY2, SNTB1, CLDN23,
AMIGO1, PDE4A, AP2A2, DPYSL2, GTF3C1, HECTD4, METAP2, ASAH1, XYLT2, CHAF1A, FBXW11, CTDSP1, ERC2, CALR, TMEM135, CYP4F11, PMPCB, PIAS1, KPNA2, MEGF8, SLC23A1, MYL9, NECTIN3, TMCO6, FKBP1A,
CHST15, TIMP2, ANKRD44, EBF3, PTCD3, TNRC18, PIK3CB, PAFAH1B2, MTCL1, BRSK2, EIF2AK4, ADGRG6, KIF2C, SLC38A12, KAT6B, RGPD1, IVD, ZDHHC14, C4orf46, AMFR, H3-3B, GALC, CYP26B1, MAPK14, CDIN1,
ZMYM1, IPO9, TMED10, GANAB, MSMO1, RNF144A, COL6A1, TMEM97, ARHGEF9, MAMLD1, PHLDB2, KDELR2, APH1B, INF2, ATP11A, PRSS23, TMEM215, PIEZO1, LIMCH1, TEDC2, ENHO, PACS1, DAZAP2, MED25, ENDOD1,
IDI1, ADGRE5, CAVIN2, SLC39A10, GLB1L2, KHK, GIT2, BCL9, NRGN, MAN2A2, MTUS1, PSME1, ENPP1, MYO5A, ADRB1, UBR7, GSC, BMPR2, HPS6, BACE2, MTOR, ATP11B, NUP155, RFC4, PLOD1,
SPPL3, IFT54, CGN, MYO9B, PRR36, TBC1D24, SPAST, ANO8, SHMT1, EMB, STAT4, ACOD1, RAB14, TLE4, TARS2, THAP7, FNBP1, NBEA, SMARCA1, THSD4, GINS2, SEPTIN6, ABCD3, VSIG10, LRIG3,
CMTR1, ZYG11B, SLC39A11, S1PR4, KBTBD3, PLEKHG4B, TRAF5, ELMO2, SCN8A, RAB3D, PIGN, GPD1L, WDR6, SMC1A, SREBF2, PMPCA, SDHA, PFKL, LEPROTL1, MMACHC, VWA1, TLN1, COX15, ABCA3, ABCC10,
ABCC2, TRMT1L, IREB2, PIK3R2, CALD1, INSIG1, HOOK3, GSTO2, TEAD1, PLEKHG2, RRAGD, LARP1, HOXA13, VANGL2, GRAMD2B, PCNA, TMEM65, GLI2, PODXL2, CYP2U1, MAN2A1, UHRF1, D2HGDH, PTPRU, TRIM37,
LRP11, PAPSS1, TRIM6-TRIM34, ZNF609, COLGALT1, RPS6KA1, RASSF3, AIF1L, PRDX3, EXTL2, TMEM184A, NTN4, RAPGEF5, E2F7, WAS, POLK, PPP1R26, VSIG2, DHCR7, NXPE3, SYNE2, PDK3, ANK2, CSPG4, SELENON,
SLC38A6, CHST7, PAQR4, SLC9A2, INSIG2, HIP1, SLC19A1, ABHD10, ZFYVE16, TXNDC5, WRAP73, PUDP, ERGIC1, GPC1, P3H4, PRKCA, LNPEP, DAG1, RAB23, SUOX, SRBD1, NRSN2, ABHD15, MYH10, TMEM131,
MGAT5B, HNRNPDL, TUB, CKAP5, GALNT15, SLC33A1, SPTBN1, FAM111B, NMT2, RIMS4, E2F8, GALNT10, ITFG1, ATP8B2, PHTF1, CHD6, DPY19L4, CELSR2, FMN2, EP400, CROT, SMAP2, CADM1, RGS3, ST3GAL2,
SCAMP5, TRIM14, CCDC149, TMEM170B, ISOC1, PCDHB16, GINS4, LPIN1, HECW1, OGDH, SOX12, FGFR1, CEP78, SUN1, DMXL2, ZIC1, PTGES, GPR107, RTL6, CALM2, RGL3, KATNAL1, SLC46A1, PTPN9, SEC14L1,
LAMA4, LIMD2, GRAMD1B, USP13, MFF, RIMKLB, TMEM102, RPS6KA3, FANCD2, ATP10A, HDAC4, KLF12, IFNAR2, YWHAB, TGFBR1, ADAM22, SAMD5, RNF135, CD109, CNOT6L, KIF3C, TNRC6B, WDR76, SVBP, CSE1L,
HADH, PARP1, ABI2, PCDHGB5, H6PD, EDEM3, CRYBG1, PATJ, DENND6A, FAM47E-STBD1, TTYH3, FAABTP, DENND3, PGRMC2, PPIP5K2, PTPRS, AP1S3, EMC1, PIK3R1, NCSTN, NIPSNAP1, SESN3, SFXN3, CDK14, ZBTB4,
HSD17B4, BCKDHB, TMTC2, HEG1, FAM81A, CORIN, TAS2R50, FNBP1L, C1orf115, SRGAP2C, KAZN, NRP1, ANKRD9, TNS3, HMG20A, ARRB1, DYNC2H1, PNKD, CYP4F3, MARCHF6, TRUB2, XKR8, MOXD1, SNX29, RTN3,
NECTIN1, SPATC1L, IGFBPL1, FADS2, RNF157, DDX23, GNAL, TCTN2, NECAB3, AQR, RALGPS2, TANC2, RTKN2, SNX27, ATP6AP1, SLC35E2B, GBE1, STAU2, MYH14, ASPM, PRKAR2B, GLB1, NCAPD3, RERE, FOXK1,
NIN, POFUT1, SCAMP2, MATCAP1, PARP14, ALDH5A1, CENPI, FAM168A, GTF2I, CTNND1, SSH1, CARHSP1, TMEM25, PDE8B, BCR, PTPRA, MAP4, RPN2, APBA1, PACSIN3, GNAI3, UBE3B, RAD51D, UBQLN4, NUDT16,
GNS, SOAT1, ZNF117, HDAC1, EPS8L2, PYGL, TXNRD3, ISCA2, ARHGAP44, BEX3, SLC27A3, TMEM106B, DNAJC10, NFATC2IP, FOXN3, NRM, SLC25A2, CUEDC1, RAB5B, ZNF395, CAV1, PREX1, COLGALT2, LRPPRC, SLFN13,
PTBP3, PIGO, RXRA, ACTN4, NDFIP2, DNM1, SCPEP1, UBE2O, PALM3, SEMA3E, BNIP3L, SLC25A12, ZNF652, MAP3K5, GTF2IRD1, WWTR1, TBC1D9B, MVD, UCHL1, HMGXB4, PRKD3, PKN3, EPDR1, VMA21, SEMA4C,
SORT1, FYCO1, LRP8, CAMK2D, SNPH, KIF26A, AVPI1, ACAP2, FBXO34, MAGEF1, ATP1A3, APBB2, CMIP, CCDC106, ADCY7, SPCS3, NUCB1, TMEM223, KIF1B, PRKAR1A, PCLAF, ATP6V1A, CALM1, BRIP1, ARHGEF25,
LRIG1, PHLDB1, CEP250, KLHDC2, DENND4C, PRMT7, LRBA, RNF216, PEAK1, UGGT1, RASGEF1C, ATP8B3, RHOBTB2, HNRNPH2, MESD, LRFN1, MTR, L2HGDH, GPR39, CNN2, SIPA1L3, C1orf21, CYTH2, GPR162, HMCN1,
COG8, TMEM131L, DTNB, MOB1A, PPIL2, PLCB3, SLC25A23, LRP12, LYPD6, EXTL3, TMEM248, PRKD2, JPT1, C2CD5, APMAP, KIF2A, GCNT3, NUDT11, PLEKHS1, TGOLN2, MLLT3, MTA3, MED31, RBMS1, CAV2,
MPG, MLLT1, PDS5B, ZDHHC20, KAZALD1, RNF122, ST3GAL5, STAT1, CAPZB, USP32, ARF3, SNX4, TMEM60, PRKAG2, USP5, CDC50A, TUBA1C, SALL2, JAKMIP3, ITPK1, CASZ1, MINPP1, PROS1, ADAM9, HYKK,
SGSM3, CERCAM, SORL1, FLNB, PLXNB2, AP1M1, IDE, VPS13D, INCENP, DLX4, PRKCH, PRORP, SLF2, ARHGEF19, ACADSB, TANC1, FREM2, ALDH3A2, KANK2, RELL1, RRM1, KLHL23, IGSF8, LPCAT3, GSTK1,
AHCYL1, COL4A1, JAK1, TTC3, MPP3, GPAT3, ECE1, MAP3K3, SLC15A4, SYT12, MELK, SLC37A4, PTPRJ, LPCAT4, VANGL1, GALM, CFL2, HP1BP3, IMPA2, HNF1B, GLCCI1, DYSF, SLC2A8, FAM111A, MCM10,
SHPK, NRG4, MPPE1, TRAPPC9, AP3B1, EHD3, PRXL2B, USP18, DDX17, PNMA3, AGPAT3, ASPH, TTLL7, EXOC6B, SGSH, CYBRD1, HOOK1, SPECC1L, NPEPL1, KLHL13, DNMT3A, P3H3, FAM53B, LTA4H, CLSTN1,
CXADR, TICRR, AAK1, MGAT5, KCNJ11, CASP7, TSPAN6, CRACD, CDH24, PCDHGB2, LEPROT, PCYOX1L, PDE3B, SLC25A40, NOTCH3, ZNF512B, ANKRD28, SLC35B4, PLA2G4A, PPP2R3A, CDON, HELLS, ZMYM3, VGLL4, MSI1,
RAB40B, CD164, CD276, ZFYVE28, MARVELD1, LONRF2, PWWP3A, EFNA5, OLFM2, SLC9A9, DOCK5, RABL6, CD58, NFIA, RDH10, SLC36A1, EPN2, NCBP1, ETFB, TWSG1, STAM2, CHRNA5, TNFRSF6B, MEN1, AGTPBP1,
RECK, ADGRG2, TRERF1, PTMA, DENND1C, PRPS2, NAGLU, EHBP1L1, SLC25A15, HMGCR, EDA, PAQR8, FANCA, DSN1, XPO7, CELF2, RBM10, SLC45A4, CNTNAP3, UNC119, DPYSL5, WDR36, ARMCX2, WFS1, HSPG2,
MYO18A, TOP2B, ADAT1, OGFR, TUBB, RBFOX2, TOP2A, GALNS, ITGAV, PDLIM1, SEMA3C, DOCK1, VKORC1, KIRREL1, FANCG, PBX1, STAT3, HS2ST1, TBC1D16, FAM131C, PGAP2, NCOA2, LITAF, JADE2, NES,
MFAP3L, TAF6L, FAM199X, FBXO41, TMC5, MAN1B1, MOV10, PCIF1, IGSF1, GK5, TMSB15C, FEN1, BICC1, PCNX1, VAV2, FTO, TM9SF2, MELTF, UBR3, CARMIL1, EDIL3, CYTH1, ANKRD52, PLBD2, EARS2,
C2CD2, DYNC1H1, ZW10, SLC38A10, HGSNAT, ZMIZ1, PACS2, S1PR5, NDUFS2, CDHR1, ITPKB, PLLP, ASAP3, ARL5A, IQSEC1, RAPGEF1, CKMT1B, TTC31, CD47, TTC7A, STX10, TSPAN14, SLC4A8, SHFL, GPRC5A,
PM20D2, NUP210, SNCG, TMEM245, SLC16A13, WDR7, KIAA1143, CTC1, MAOA, PDGFB, C6orf89, XPO1, REEP3, ALCAM, RNF212, EXD2, MFHAS1, ARAP1, GNAI1, TBC1D32, SREBF1, LRP5, BBX, PIP5K1C, SYNJ2BP,
AGAP3, SYN2, ENTPD4, KPNA6, WDR11, BCAM, MAGI3, GYS1, NHLRC3, USP9X, TRAM2, MCAM, YWHAE, TMX3, BTN3A1, BLTP3A, GALK1, STARD8, IKZF2, LTBP1, ADD3, ADCY6, LRRC8C, SLC16A5, MYO5C,
CFLAR, PI4KA, AGO1, PHLPP1, SH3PXD2B, PPP2R2C, TDRD5, FZD2, OCLN, MEGF9, BUB3, HPS3, TRRAP, NAP1L2, NAB1, DENND5B, IGF2R, DSCC1, SESTD1, TTC28, C1RL, ARHGEF16, TFDP1, CPSF3, MCU,
KRT4, MCM3, PFAS, TMT1B, DHX57, SACK1H, PPM1H, FZR1, SKI, CDC42BPB, LRFN4, MYO7A, ACSF3, TRIM62, UBL4A, KLHDC3, CHRAC1, HUWE1, HLCS, INTS3, PXMP2, STK11IP, FSTL1, CLDN11, SUFU,
TSKU, ENPP4, MYO9A, SH3BP1, GLDC, OTULINL, MRI1, KAT2A, RAB43, GNB4, NSF, CNTNAP1, COPG2, AZIN2, ADGRB2, PEX11B, AP2B1, LMBRD2, NF1, ETV1, HAUS8, IPO8, EHD2, TSPAN2, MARCHF8,
APLP2, GPR137C, TRAM1, SLC47A1, UXT, NKX2-1, TCAF1, PIGU, FBN1, NUP160, SYNE1, TEX2, CAMK2G, TAC4, AHDC1, EVI5L, SSH2, FDFT1, GOLIM4, EVPL, CHST10, RB1, ARMC7, RPTOR, NUSAP1,
LRRC3, ERMP1, RHOBTB3, UNK, COL4A2, LMBRD1, PCSK7, GXYLT1, INSR, CNTNAP3B, EPB41L1, PLOD2, SLC6A6, PNKP, TIMELESS, MAVS, AGAP1, NHS, MCTP2, UCP2, CADM4, ABCB6, GALNT17, RNF150, GRHPR,
SFT2D2, ALDH9A1, EHMT1, PTK7, PRRC1, TMEM63B, SLC35F5, METAP1, AKAP11, EIF2AK2, FLVCR2, PCNX4, PECR, SPTLC2, SLC5A3, CC2D1A, HAUS5, PSAT1, SLC26A2, EDEM1, ASB13, MED11, DNAJC22, DCAF6, MYBL1,
NEIL3, TRIQK, FLG, DCAF7, PALLD, MAPK12, GPR161, CTIF, CCDC134, CD46, AGRN, SDK1, HPSE, EID1, SDC1, ZNF318, PRR12, DNAAF9, ERG28, NEK6, SP8, RFC3, PHF2, PDXK, ARHGAP8,
DGCR2, DAB2IP, SCRN2, NNT, PRIM1, HSDL1, FBLN1, PRKAA1, PROSER3, MRTFB, CDK1, SHANK2, POGLUT3, PRSS12, PRKD1, GPR37, TMEM108, RBL1, ZFHX4, KDM3B, TOPBP1, SWAP70, MCM6, PHF6, QARS1,
STAT5B, SIN3A, POLE, SEPTIN8, CYB5R2, DHDDS, KIAA1958, UPK3B, TTBK2, GPRC5B, MPRIP, CYFIP1, CRISPLD1, ZNF618, ACACA, KLB, ERCC2, HSDL2, MYCBP2, IRAK3, ITPR2, MYRF, AURKB, CD81, THRA,
ESYT1, CLDN1, RMI2, ADCY1, TAPBP, POLR3B, OGG1, EPS15, IFT70A, TSEN34, SMIM44, POMT1, RBM20, MAGED1, MTMR4, TMEM53, ARPIN-AP3S2, CASK, CAMK4, MCM4, SPATA31H1, IGF1R, MED14, SPNS1, TRIM32,
LASP1, TPCN1, SLC1A1, BBS2, PRKCZ, SFXN2, APPBP2, MYO1E, ZNF367, PTK2, POPDC1, LIFR, CGNL1, STARD4, SEL1L, ARHGAP45, VLDLR, FRAS1, PIGM, VPS26B, AKT2, HACD2, MYLK, ATP1B1, HIVEP3,
CERK, IQGAP1, POLD1, SUDS3, NID1, OSMR, DLG1, HOMER2, RNF215, TM9SF4, APOBEC3C, RTTN, KCTD14, ALDH7A1, FMNL3, TPCN2, USP25, WSCD1, FZD1, TIAM1, PFKFB4, RNASE12, POLR1A, SEC23A, BRI3BP,
SNX1, GNAZ, GJA1, FHOD1, TGFBR3, PTPN3, SLC25A35, ROBO1, ABCB7, ERAP1, TGFBR2, ITM2C, BTBD2, IFITM2, ADH5, NFIB, SMAD3, EFR3A, OGFOD3, CRTAP, CHAF1B, SRMS, PARP9, SLC26A11, MMS19,
CDK2, DAB2, NOMO2, PPL, FBXO5, SPTBN2, KIAA0319L, ARL15, PLD2, PERP, TBL1X, HEATR3, SNRNP200, GATD3, EME2, MYOF, CDCA7L, HSPA12A, NPPC, SLC29A1, LPCAT1, CNKSR3, TFAP2A, SLC35E3, MYH9,
DPY19L3, COL5A2, SRD5A1, NHLRC2, PTGFRN, RHPN2, SRC, RALGPS1, ANKFY1, FKBP9, ZNF276, ACBD4, CYB5D2, ARHGEF17, UNC93B1, GLCE, LRP6, CDK18, ARL6IP1, KCTD19, LOXL2, B3GLCT, KIAA1671, VPS13A, PTPRG,
ADORA1, ENOSF1, PALD1, CABLES2, RIMKLA, SLC17A5, PCDHA6, PLEKHA8, SLC25A11, CEMIP2, TCF7L1, STIMATE, COL18A1, RAB3B, ELOVL7, CTSV, RCC2, QSER1, MED24, PPP3CB, CABLES1, LRP10, ITGB3, FAM217B, AGBL5
